# LJP006 A549 24H-GSK-1904529A-1.11

Organism: Homo sapiens
Source: Enrichr library LINCS L1000 Chem Pert
Set type: genes differentially expressed after treatment with a drug or compound
Resource: https://clue.io/

Up-regulated or higher (66):
- PXDN (peroxidasin)
- MEIS2 (Meis homeobox 2)
- PNRC1 (proline rich nuclear receptor coactivator 1)
- ANXA4 (annexin A4)
- SH3BGRL (SH3 domain binding glutamate rich protein like)
- LDLR (low density lipoprotein receptor)
- APOD (apolipoprotein D)
- CALML5 (calmodulin like 5)
- TRAM1 (translocation associated membrane protein 1)
- HERC6 (HECT and RLD domain containing E3 ubiquitin protein ligase family member 6)
- FGG (fibrinogen gamma chain)
- DPYD (dihydropyrimidine dehydrogenase)
- LAMP2 (lysosome associated membrane protein 2)
- APOA1 (apolipoprotein A1)
- HS2ST1 (heparan sulfate 2-O-sulfotransferase 1)
- SLC38A2 (solute carrier family 38 member 2)
- SLPI (secretory leukocyte peptidase inhibitor)
- CPD (carboxypeptidase D)
- TST (thiosulfate sulfurtransferase)
- CA2 (carbonic anhydrase 2)
- SPRY1 (sprouty RTK signaling antagonist 1)
- KRT23 (keratin 23)
- VAT1 (vesicle amine transport 1)
- HMGCS1 (3-hydroxy-3-methylglutaryl-CoA synthase 1)
- TPBG (trophoblast glycoprotein)
- PLCB1 (phospholipase C beta 1)
- C1RL (complement C1r subcomponent like)
- MOXD1 (monooxygenase DBH like 1)
- IRS1 (insulin receptor substrate 1)
- TM4SF1 (transmembrane 4 L six family member 1)
- C7 (complement C7)
- FDFT1 (farnesyl-diphosphate farnesyltransferase 1)
- LDOC1 (LDOC1 regulator of NFKB signaling)
- AMIGO2 (adhesion molecule with Ig like domain 2)
- TFPI (tissue factor pathway inhibitor)
- HPGD (15-hydroxyprostaglandin dehydrogenase)
- PERP (p53 apoptosis effector related to PMP22)
- TGFBR2 (transforming growth factor beta receptor 2)
- FGB (fibrinogen beta chain)
- MID1 (midline 1)
- ATP9A (ATPase phospholipid transporting 9A)
- BEX1 (brain expressed X-linked 1)
- FZD6 (frizzled class receptor 6)
- BEX3 (brain expressed X-linked 3)
- DEPTOR (DEP domain containing MTOR interacting protein)
- PLEKHA5 (pleckstrin homology domain containing A5)
- PAWR (pro-apoptotic WT1 regulator)
- INSIG1 (insulin induced gene 1)
- LY6E (lymphocyte antigen 6 family member E)
- ACTG2 (actin gamma 2, smooth muscle)
- MAN1A1 (mannosidase alpha class 1A member 1)
- SC5D (sterol-C5-desaturase)
- BICC1 (BicC family RNA binding protein 1)
- CP (ceruloplasmin)
- ARG1 (arginase 1)
- TM4SF4 (transmembrane 4 L six family member 4)
- FADS1 (fatty acid desaturase 1)
- GSTA1 (glutathione S-transferase alpha 1)
- SLC12A2 (solute carrier family 12 member 2)
- NTS (neurotensin)
- ANK3 (ankyrin 3)
- SGK1 (serum/glucocorticoid regulated kinase 1)
- PAPSS2 (3'-phosphoadenosine 5'-phosphosulfate synthase 2)
- STOM (stomatin)
- RBPMS (RNA binding protein, mRNA processing factor)
- ABCC3 (ATP binding cassette subfamily C member 3)

Down-regulated or lower (20):
- DNAJC7 (DnaJ heat shock protein family (Hsp40) member C7)
- NEFH (neurofilament heavy chain)
- GZMB (granzyme B)
- DHRS2 (dehydrogenase/reductase 2)
- CALCA (calcitonin related polypeptide alpha)
- ASNS (asparagine synthetase (glutamine-hydrolyzing))
- AOC1 (amine oxidase copper containing 1)
- S100P (S100 calcium binding protein P)
- UBE2S (ubiquitin conjugating enzyme E2 S)
- CCDC86 (coiled-coil domain containing 86)
- MAPK13 (mitogen-activated protein kinase 13)
- TRAPPC3 (trafficking protein particle complex subunit 3)
- SLC5A6 (solute carrier family 5 member 6)
- PAK1IP1 (PAK1 interacting protein 1)
- PGC (progastricsin)
- ADGRE5 (adhesion G protein-coupled receptor E5)
- S100A6 (S100 calcium binding protein A6)
- G0S2 (G0/G1 switch 2)
- PRPF19 (pre-mRNA processing factor 19)
- ADIRF (adipogenesis regulatory factor)
